# Nrn1 Otii Recovered Ova-Peptide GSE121908 1

Organism: Mus musculus
Source: Enrichr library RNAseq Automatic GEO Signatures Mouse
Set type: genes differentially expressed between conditions of a GEO RNA-seq study

Up-regulated or higher (250):
2510009E07Rik, 2610021A01Rik, 5031439G07Rik, 9430038I01Rik, Abca1, Abcb1a, AC182748.3, Acss1, Acta2, Actr1b, Acvr1b, Ada, Adamts10, Adcy6, Agrn, Alox5ap, Als2cl, Amer1, Anxa11, Aoc2, Aqp3, Ar, Arl5c, Arl8a, Atxn7l3,
BC026585, Ca12, Cacnb1, Cbx7, Ccdc186, Ccl27a, Cd200r1, Cd55, Cd69, Cdon, Chic2, Chrm3, Cipc, Clcn2, Clec12a, Cmah, Col11a2, Crim1, Crk, Crybg2, Cxcr4, Cyb561d1, Daam2, Dcaf10, Ddb2,
Ddi2, Dennd11, Dido1, Dnajb13, Dock9, Dsp, Dusp7, Dvl2, Dzip1, Eml3, Eomes, Erich1, Eya2, F8, Fam117a, Fam169b, Fam177a, Fbl-ps2, Fibcd1, Foxp1, Galr2, Gatc, Gba2, Gfod1, Ggh,
Gigyf1, Gm10392, Gm1043, Gm13092, Gm16184, Gm26992, Gm28035, Gm2974, GM42688, Gpx3, Grap, Grap2, Gucy1b1, Gvin-ps6, Gzmk, H2-Ob, Hdac9, Hexb, Hgs, Hid1, Hopx, Hsdl1, Ice1, Ifngr2, Igf2r,
Iglv2, Il10rb, Il17ra, Impdh1, Kbtbd11, Kcnn4, Kctd3, Kdm3b, Kdm5c, Kif21b, Kifc2, Klhl17, Kmt2a, Lad1, Lamb3, Lats2, Ldlrap1, Lgals4, Lrrc39, Lypd6b, Macf1, Man1a, Mapkbp1, Mctp1, Mdk,
Mecr, Mex3d, Mfng, Mfsd12, Micu3, Miip, Mindy1, Mrtfa, Msh6, Msl1, Mxd4, Ncln, Nin, Nmrk1, Nod1, Nxnl1, Orai2, Otulinl, Pan3, Pcf11, Pde1b, Pde1c, Pde7a, Pde8a, Pdk1,
Phf12, Pik3ip1, Pin4, Pip5k1c, Pkmyt1, Plekhn1, Pogk, Ppp1r21, Ppp4r2, Prg2, Prkag2, Prr12, Ptger1, Pwwp2a, Tns1, Rab3d, Rab3ip, Rapgef4, Rasa3, Rasgrp1, Rassf1, Rbm12b1, Rbm5, Rgl2, Rgs11,
Rgs14, Rhobtb2, Ripor3, Rp9, Rpl12, Rpl27, Rpl5, Rps27rt, Rps3a2, Rps6ka2, Rxrb, Sacs, Serpini1, Setd1b, Setd6, Sh2b1, Sit1, Slamf7, Slc15a2, Slc28a2b, Slc30a3, Slc39a6, Slc4a8, Sntb1, Sntb2,
Sp4, Srf, St3gal4, St3gal6, St8sia1, St8sia6, Stx17, Suox, Taf1c, Taf8, Tamalin, Tanc1, Tbc1d10a, Tbrg4, Tbx6, Tbxa2r, Tef, Tepsin, Thra, Thsd1, Tm6sf1, Tmc6, Tmem72, Trav8d-2, Trp53i13,
Trpm1, Tsc22d3, Ttc13, Ttc7b, Ttll3, Ubp1, Ust, Utp25, Vipr1, Wdfy1, Wdr4, Wnt3, Zbed6, Zbtb37, Zbtb48, Zfp180, Zfp268, Zfp36l2, Zfp646, Zfp653, Zfp777, Zfp865, Zfp961, Zfp966, Zfp992

Down-regulated or lower (250):
Oas1a Rnf19a Erap1 Rrbp1 Ago4 Hsp90aa1 Baz1a Calr Il27ra Tgtp1 Ddx28 Fam110a Cd3e Rhbdd3 Sptb Taok3 Nfatc2 Parp14 Dusp8 Rtp4 Ddx10 Thumpd3 Ppp1r16a Atp9a Hspa1l
Sptlc1 Pdia6 Anxa7 Tgtp2 Atp11c Acsf3 Mrfap1 Myo18a Slc16a1 Trp53inp2 Mrps18a Rnf213 Trac Trim59 Arhgap39 Cd81 Sult6b2 Mboat7 Lysmd2 Irf1 Pdia4 Cd83 Phlda1 Zfp688 Podnl1
Xlr3b Icos Sspo Snapc2 Pnp Hps6 Hexa Fosl1 Socs1 Cass4 Csta2 Lgals3bp Wsb1 Il2rg Epsti1 Ikzf2 Rnf121 Rsad2 Enc1 Chd9 Dpm1 Lclat1 Mfsd2a Luzp1 Apex1
BC003331 Arnt2 Rora Timm29 Pdia3 Slc3a2 Ece1 Cited4 Gm9923 Klf10 Leng9 Miga1 Ipmk Prkcz Ifrd1 Ifi203 Dcaf15 Rilpl2 Hspa5 Ubc Klf4 Bst2 Dnajb1 Arfip1 Naa20
Ehd1 Serpinf1 Tnfrsf1b Psmb10 Cdk6 Nnt Nfkbia Srgn Mid1 Yipf2 Cdkn1a Zfp696 Mvp Gadd45b Cnbd2 Nucb1 Vmp1 Trmt11 Ubb-ps Bag3 Srp54a Hspb1 Creb5 Atp5if1 Ficd
Ppip5k2 Rhov Fam98b Vps8 Gfm2 Stat1 H4c17 Ascc3 Hspa1a Nbea Rbmx Dus2 Fgf13 Tnfsf8 Zfp764l1 Nmi Mtx2 Erdr1x St13 Sqstm1 Bend3 Spred2 Arf4 Igtp Cog5
Gm28661 Maged2 Tmem41b Kdm5d Ifi208 Tmcc3 Pls3 H2-T24 Wdr41 Ifi213 Ier5 Hsp90b1 Mindy3 Hsd17b12 Copb2 Hmgn5 Otub1 Trav7d-2 Ets2 Hspa1b Lgals9 Uty Phf11a Lmna Ifi27l2a
Cbfa2t3 Ptpn5 Chn2 Adprm Ktn1 Irgm2 Zfp36 Cd2 Parp12 Pecam1 Snw1 Metrnl Znhit1 Rgs2 Hspa2 Vps18 Oas3 Chd7 Ccpg1 Unc93b1 Elmo3 Zfp703 AU041133 Gem Egr1
Ube2v1 Zbtb1 Odc1 Slc35b1 Nacc1 Gbp6 Rasd1 Rin2 Bmal1 Gpr155 Psenen-ps Gm15459 4921524J17Rik Bcap31 Gm28437 Gypc Nptn P4hb Egr4 Dnajc17 Trim30a Pcsk1 Ube2l6 Ddx3y Me3
Dclre1c Atf3 Hsp90ab1 Eif2s3y Nfil3 Aars1 Rel Stxbp1 Umad1 Gm5113 Zfp119b Ddx24 Ndufv2 Lipa Camk2b Traj31 Ubb 3830403N18Rik Samhd1 Gm21850 Nudt13 Smc1a Syngr2 Capn11 Canx

Study: GSE121908
